Organism: Homo sapiens
Source: Harmonizome dataset LINCS L1000 CMAP CRISPR Knockout Consensus Signatures
Set type: gene perturbation
Association: gene-gene associations by differential expression of gene A following perturbation of gene B
Measurement: gene expression by L1000 assay

Increased expression (248):
KRT5, KRT14, SFN, MAGEA3, GJA1, KRT6A, JCHAIN, SERPINE2, HS2ST1, S100A9, LTF, SERPINB2, COCH, HSPB1, OLFM4, KRT16, NBL1, S100A2, KRT17, TPSAB1, PKP1, KRT6B, FGFR3, ACP3, GPX2,
FXYD3, AKR1B10, PRAME, S100A8, CRISP3, MT1G, TRIM29, HMGCS2, KRT15, SNCA, BASP1, ROBO1, CLCA2, KLK11, COL7A1, RRAGA, MT1X, S100A7, ACTN1, DES, VEGFC, FGFBP1, RPS4Y1, ZNF395, TM4SF1,
SLC6A8, LOXL1, JUP, AKR1C3, SPRR1B, NBAS, P3H2, FLNA, TNFSF10, PLXNB2, SULT1C2, PYGB, MICAL2, CSTA, MVP, OSBPL10, SOX9, G6PD, GNA11, SPRR2B, WNT5B, CCL5, PITX3, CXCL13, DLK1,
PKM, SPRR1A, LPAR6, FBLN1, CRYBG1, ITGB4, TGM1, TGFBI, SRPX, PDLIM4, ANPEP, ABCC4, POU2AF1, CD320, CEACAM1, SFRP1, ABCC1, SPOCK1, ITGA3, RCAN1, KRT13, CST7, SVIL, GUCY2C, SERPINB5,
RNF43, DHCR24, KLF5, MED15, BMP4, MDK, MEIS2, ZNF185, KCNN4, SOCS1, TCN1, HSPH1, CRNN, PEG10, NUPR1, AP1G2, TACSTD2, PPP3CA, VCAM1, CAMP, XCL1, CD59, CA12, CRCT1, PSMD3,
CFTR, MMP7, MED22, CD9, PMEL, GRWD1, GPI, AKR1C1, NIBAN1, LCN2, PAX5, PDGFC, PAN2, GMPR, AKAP8L, MT1H, FOSL2, DSP, PLTP, PLA2G4A, MSRB2, CSGALNACT1, SLC2A1, SLC16A1, PMM1,
MT1HL1, AMDHD2, ALDH1A1, DNAJB2, MT2A, RRAS2, DNMBP, GCNT3, ETHE1, PDLIM1, TSPO, GRN, CD19, PNKP, BICC1, SLPI, TGFB1I1, HTRA1, GLS, SH3TC1, GTPBP1, TYMP, ERBB2, ALAS2, SREBF1,
PPP1R3C, PLIN2, S100A12, ALOX5, WLS, TST, APOBEC3G, EFNB2, COL6A2, NDRG1, CHN1, NPY, ADGRE5, PERP, RGS20, CNN3, WFDC1, HSPG2, FSCN1, SIRT7, GADD45A, MAP4K4, GMDS, SMC6, PLBD1,
GNAI1, ACO2, ALDH3A1, HGS, PI3, ODC1, CXCL9, PPL, MRPS2, EHD2, HERPUD1, SUPV3L1, ECM1, TNFRSF14, GRB7, ANKRD28, ACACA, ADAMDEC1, GALNT10, SERPINH1, HSPA1A, AHCYL1, F2RL1, DSC2, TTLL12,
MT1F, FST, TGM3, UTP14A, AQP3, S100P, ALCAM, PALM, IGFBP4, TUBA4A, UBAP2, DNAJA3, BCL2A1, CRELD2, CDCP1, MTG1, LTBP2, FABP5, MGAM, PRSS3, PKP3, CD82, GLUD1

Decreased expression (249):
SPRED2, ESR1, TCTA, EGR2, GNAS, RGS5, FIS1, CHI3L1, MAP7, SFRP4, SCGB2A1, OLFM1, ADO, HIP1, RAPGEF5, THBS2, VAMP1, HOPX, AKAP8, LMO2, IFIT1, BEX1, ASPN, TNFAIP6, HNMT,
MEOX2, CPE, CX3CR1, SPINK2, HOXC6, STAT3, MPPED2, RFC5, CRIP1, RETREG1, BMP7, LSM5, PCDH8, PCSK1, CALCA, CD99, ID4, SSBP2, ZIC1, ADGRG2, ANO1, EPCAM, SDC2, ACKR3, FNBP1,
AKIRIN1, COL10A1, MXRA5, NKX2-2, ITGA4, TTC39A, FABP7, RET, KCNE4, PER2, PTPRE, GNA14, GSTT1, TMSB15A, PTN, ESRP1, TMEM255A, UQCRB, ALDH5A1, SPRY4, CDO1, NAP1L3, CSPG5, GAP43, MMP3,
PJA2, LDB2, ITM2A, PELI1, ALDH1A2, DHFR, ISG15, GOLGA8H, DCN, ATP1A2, GMFG, TENM1, CD1E, COX6C, FRZB, POSTN, GPR37, ENPP1, MSX1, SLC2A10, CD200, ID2, LIMCH1, SLC39A6, OAS2,
DKK2, SLC6A1, CRABP2, SHTN1, B3GALNT1, PLAAT3, NDUFB4, ISCU, ISOC1, RBBP4, ATP5MG, CYB5R2, ITGB2, PPP2R2B, AZIN1, BEX4, PODXL, RGCC, FA2H, DDX21, MYH10, GUSBP3, PLXDC1, SUCLG2, PDZD2,
TGFB3, SLC39A8, ADGRF5, KDR, OAS3, TMBIM6, COX17, PROM1, SRSF1, SELENOT, ASCL1, ADH1B, PCLAF, NAP1L2, SELL, TIMP3, TRAM1, KCNJ16, CSAD, CGRRF1, DOK5, GAL, XIC, SLC6A14, KCNN2,
GTF2H2B, PDE4B, MFAP5, FGF13, SFTPB, ZBTB38, CLEC11A, SGCG, TSHR, CLDN7, FGF1, ATP8B1, PLK1, CRYZ, CMTM6, DCLK1, CHAC1, ADAMTS5, ARMCX1, AK5, INSR, SPIN1, RAB25, CFAP20, SNX10,
NFYB, LUM, CD1B, NFASC, BHMT2, FMO2, SAMD4A, SCG5, COL3A1, C1orf56, KIF1A, MTCL2, COBL, ECM2, SPRY1, NKX2-1, NDFIP1, DIO1, CASP2, ZNF22, BCAS1, ATP5IF1, FAM3C, ZNF721, KLF6,
LAMP3, REEP1, OPHN1, ZNF331, HSD17B6, NCK1, RBMS1, GLT8D2, SALL2, RNF138, SLC27A6, PEG3, TAF10, ARHGEF6, NCOA3, CXCL12, GATC, F9, PRR11, PDGFRL, SCRG1, HAUS2, RAB40B, RPS27L, SLC25A6,
SELENOP, KCNQ2, PRDX2, KBTBD2, RXYLT1, ATP1B2, CBFB, ZMAT3, HEY2, MAGI2, GNAQ, SERPINA3, ACTA2, RPS25, KLK6, MRPS28, JCAD, SNX1, ZBTB1, IGF1, UBE2H, PCBP1, NUTF2, CHD1

Set: HRH2
histamine receptor H2. Histamine is a ubiquitous messenger molecule released from mast cells, enterochromaffin-like cells, and neurons. Its various actions are mediated by histamine receptors H1, H2, H3 and H4. Histamine receptor H2 belongs to the family 1 of G protein-coupled receptors. It is an integral membrane protein and stimulates gastric acid secretion. It also regulates gastrointestinal motility and intestinal secretion and is thought to be involved in regulating cell growth and differentiation. Alternatively spliced transcript variants encoding different isoforms have been found for this gene. [provided by RefSeq, Aug 2008] (NCBI Entrez Gene Database, 3274)
Link: https://ncbi.nlm.nih.gov/gene/3274
